Organism: Homo sapiens
Source: Harmonizome dataset Tahoe Therapeutics Tahoe 100M Perturbation Atlas
Set type: drug perturbation
Association: gene-drug perturbation associations by differential expression of gene following drug perturbation
Measurement: gene expression by RNA-seq

Increased expression (100):
BTBD9, ERRFI1, PRELID2, GBE1, IFNGR1, MYH9, UBR2, RNF43, NRIP1, ZMYM2, B4GALT5, HNRNPA2B1, PHF3, RPS6, GOLGA4, RBM26, P4HA1, RAD51B, ASPH, HSPA5, UTY, FHIP1A, RALGAPA2, BCLAF1, TM9SF2,
MCTP2, ARRDC3, RPS3, SORBS1, DDX17, BHLHE40, DHRS3, EHF, ENOX1, DIAPH3, BRWD3, ARGLU1, SAMD12, ARHGAP32, HIVEP3, PDIA4, RBM39, KMT2C, EIF4B, UBR5, BNIP3L, EIF4A2, UBAC2, LUC7L3, NCOR1,
TNKS, UACA, TUBGCP3, FNIP1, MEF2A, SUCO, RSRC2, ARHGEF12, HIF1A, KIF16B, GIGYF2, PTPN1, PDK3, SBF2, GOLGB1, SEC61A1, FAT1, LDHA, DSPP, AGAP1, STK24, MAP3K1, FNDC3A, SPRED1, ZDHHC20,
NPM1, RNF145, PTEN, YEATS2, OGA, NFE2L1, MLPH, ZNF148, DNAJC3, PUM2, CUL3, LRRC1, PDS5B, TMED9, ANO6, VPS13B, WDR26, PTBP3, ACSL3, WDR33, TBC1D22A, AP3B1, EGLN3, SCAPER, TMED2

Decreased expression (100):
- LMO7 (LIM domain 7)
- EGR1 (early growth response 1)
- ANXA2 (annexin A2)
- GAPDH (glyceraldehyde-3-phosphate dehydrogenase)
- B2M (beta-2-microglobulin)
- FOS (Fos proto-oncogene, AP-1 transcription factor subunit)
- EPSTI1 (epithelial stromal interaction 1)
- TPT1 (tumor protein, translationally-controlled 1)
- EZR (ezrin)
- PERP (p53 apoptosis effector related to PMP22)
- RAB7A (RAB7A, member RAS oncogene family)
- MYO1E (myosin IE)
- LOC102724023 (glutamine amidotransferase class 1 domain containing 3B)
- RNF213 (ring finger protein 213)
- INTS6 (integrator complex subunit 6)
- SQSTM1 (sequestosome 1)
- LCN2 (lipocalin 2)
- HLA-B (major histocompatibility complex, class I, B)
- RIGI (RNA sensor RIG-I)
- PKM (pyruvate kinase M1/2)
- LYZ (lysozyme)
- EPS8 (EGFR pathway substrate 8, signaling adaptor)
- MX1 (MX dynamin like GTPase 1)
- EXT1 (exostosin glycosyltransferase 1)
- P4HB (prolyl 4-hydroxylase subunit beta)
- JUN (Jun proto-oncogene, AP-1 transcription factor subunit)
- MX2 (MX dynamin like GTPase 2)
- GCLC (glutamate-cysteine ligase catalytic subunit)
- TMC5 (transmembrane channel like 5)
- C6orf132 (chromosome 6 open reading frame 132)
- PLSCR1 (phospholipid scramblase 1)
- ARIH1 (ariadne RBR E3 ubiquitin protein ligase 1)
- ERN1 (endoplasmic reticulum to nucleus signaling 1)
- MACC1 (MET transcriptional regulator MACC1)
- IRF1 (interferon regulatory factor 1)
- AREG (amphiregulin)
- ZSWIM6 (zinc finger SWIM-type containing 6)
- SP100 (SP100 nuclear body protein)
- TJP1 (tight junction protein 1)
- STAT3 (signal transducer and activator of transcription 3)
- STAT1 (signal transducer and activator of transcription 1)
- BAIAP2L1 (BAR/IMD domain containing adaptor protein 2 like 1)
- HLA-E (major histocompatibility complex, class I, E)
- GMDS (GDP-mannose 4,6-dehydratase)
- FTH1 (ferritin heavy chain 1)
- SPTBN1 (spectrin beta, non-erythrocytic 1)
- YWHAZ (tyrosine 3-monooxygenase/tryptophan 5-monooxygenase activation protein zeta)
- FOSB (FosB proto-oncogene, AP-1 transcription factor subunit)
- PHACTR4 (phosphatase and actin regulator 4)
- ITPKC (inositol-trisphosphate 3-kinase C)
- HMGCS1 (3-hydroxy-3-methylglutaryl-CoA synthase 1)
- BLZF1 (basic leucine zipper nuclear factor 1)
- EPHB2 (EPH receptor B2)
- IFI6 (interferon alpha inducible protein 6)
- SPDYA (speedy/RINGO cell cycle regulator family member A)
- PABPC1 (poly(A) binding protein cytoplasmic 1)
- ITGA6 (integrin subunit alpha 6)
- RBM47 (RNA binding motif protein 47)
- SLC12A2 (solute carrier family 12 member 2)
- MCL1 (MCL1 apoptosis regulator, BCL2 family member)
- PARP14 (poly(ADP-ribose) polymerase family member 14)
- RSAD2 (radical S-adenosyl methionine domain containing 2)
- ACTG1 (actin gamma 1)
- MORF4L2 (mortality factor 4 like 2)
- SYNE2 (spectrin repeat containing nuclear envelope protein 2)
- DDIT3 (DNA damage inducible transcript 3)
- S100A6 (S100 calcium binding protein A6)
- IFIT3 (interferon induced protein with tetratricopeptide repeats 3)
- PDIA3 (protein disulfide isomerase family A member 3)
- FTL (ferritin light chain)
- STS (steroid sulfatase)
- EFNB2 (ephrin B2)
- NCOA7 (nuclear receptor coactivator 7)
- CYSTM1 (cysteine rich transmembrane module containing 1)
- UBC (ubiquitin C)
- MUC20 (mucin 20, cell surface associated)
- SLC7A1 (solute carrier family 7 member 1)
- IFI27 (interferon alpha inducible protein 27)
- HLA-A (major histocompatibility complex, class I, A)
- SERPINB1 (serpin family B member 1)
- EIF2AK2 (eukaryotic translation initiation factor 2 alpha kinase 2)
- HM13 (histocompatibility minor 13)
- UGDH (UDP-glucose 6-dehydrogenase)
- IRS2 (insulin receptor substrate 2)
- UBAP2 (ubiquitin associated protein 2)
- VDAC1 (voltage dependent anion channel 1)
- MAP7 (microtubule associated protein 7)
- SLC38A1 (solute carrier family 38 member 1)
- HLA-C (major histocompatibility complex, class I, C)
- TRIM2 (tripartite motif containing 2)
- DUSP10 (dual specificity phosphatase 10)
- PMP22 (peripheral myelin protein 22)
- AKAP13 (A-kinase anchoring protein 13)
- CATSPERB (catsper channel auxiliary subunit beta)
- MUC13 (mucin 13, cell surface associated)
- ZC3HAV1 (zinc finger CCCH-type containing, antiviral 1)
- S100A10 (S100 calcium binding protein A10)
- CCNL1 (cyclin L1)
- CYP3A5 (cytochrome P450 family 3 subfamily A member 5)
- ERBIN (erbb2 interacting protein)

Set: Clofarabine_COLO 205
Clofarabine perturbation in COLO 205 cell line (Tahoe Therapeutics)
